Organism: Homo sapiens
Source: Enrichr library RNAseq Automatic GEO Signatures Human
Set type: genes differentially expressed between conditions of a GEO RNA-seq study

Up-regulated or higher (250):
AASS ABC14-864958H18.2 ABCB4 ABCD2 AC010468.1 AC010547.9 AC027682.1 AC068533.7 AC098614.2 ACVR1C ADAM28 ADHFE1 AFDN ANKRD35 ANXA8 APOLD1 AXIN2 B4GALT6 BCL2 BCL2L2-PABPN1 BEND3P1 BEND3P3 BET1L BLK BP-2171C21.6
BTLA C1DP1 CACNA1I CAMK4 CCR7 CD2 CD207 CD22 CD3E CD79A CD80 CD8B CDC14A CDK15 CFAP46 CHML CLIC2 CLUHP3 CMAHP COBL COBLL1 CORO2B CR2 CRMP1 CTC-432M15.3
CTD-2514C3.1 CXCL5 CYP4V2 DDI2 DDX11 DENND5B DERL3 DLG5 DST DTX1 DTX3 DYNLT5 EDA EEF1A1P12 EEF1A1P13 EEF1A1P14 EEF1A1P16 EEF1A1P19 EEF1A1P22 EEF1A1P24 EEF1A1P29 EEF1A1P38 EEF1A1P4 EEF1A1P5 EEF1A1P6
EEF1A1P7 EEF1A1P8 EEF1A1P9 EHF ENDOU EPHA4 ETS1 EVC EVC2 FTH1P11 FTH1P5 GATA3 GATM GLIS3 GNG7 GOLGA8Q GPR171 GPR180 GRAPL GSPT2 GSTM4 GZF1 GZMK HEPHL1 HLA-DOA
HLA-DRB5 HOOK1 HROB HS6ST1P1 HSD17B12 HTR7 HTRA1 IGHA2 IGHV1-24 IGHV3-72 IGHV4-61 IGKJ3 IGKV3-15 IGKV6-21 IGKV6D-21 IGLV4-60 IGLV7-43 IL1R1 IL24 IL7R IRF4 ITK KCTD3 KIR3DS1 KLF12
KRT5 LBH LDLRAD3 LEF1 LILRA4 LMAN1 LOXHD1 LRIG1 LRRC8B MAGED1 MAGEE1 MAP7 MDGA1 MEST MID2 MKRN3 MLEC MORF4L1P1 MSL3B MUC20 MUC20P1 MYL9 MYOM2 N4BP2 NBEA
NBPF8 NCKAP5 NDN NEFH NELL2 NLN NUDT11 NUDT12 OR2C3 OSBPL3 OTUB2 P2RX5 PABPC1P4 PABPC3 PARM1 PARP15 PFKFB2 PGBD1 PLXNA1 PMP22 PPARGC1A PPM1H PTGDS PTPRK RALGPS2
RASGRP1 RP11-1035H13.3 RP11-169K16.8 RP11-181C21.4 RP11-195E2.1 RP11-201K10.3 RP11-203M5.6 RP11-235E17.2 RP11-248C1.3 RP11-290H9.2 RP11-371A22.1 RP11-426L16.10 RP11-439L8.2 RP11-490H24.5 RP11-514P8.6 RP11-553P9.1 RP11-603J24.9 RP11-777B9.5 RP11-974F13.5 RP5-1022E24.6 RPL12P16 RPL13AP25 RPL6P27 RPS3A RPS6KA2
RRP15 SAMD3 SCAMP5 SEL1L3 SEPTIN14P2 SERTAD2 SEZ6L SFMBT2 SIGLEC5 SIRPG SLAMF1 SLC12A3 SLC38A1 SLC9A7 SNX29 SPOCK2 SYS1-DBNDD2 SYT1 TFRC TGFBR3 THEMIS TIGIT TMEM273 TPD52 TRAC
TRAF1 TRBC2 TRGV10 TRIT1 TSPYL5 TTC14 TTC24 TTC39C TTC9 TUBB8P7 TWSG1 UBASH3A ULK2 VXN ZBTB40 ZFP3 ZFP30 ZNF33B ZNF391 ZNF468 ZNF677 ZNF780A ZNF816-ZNF321P ZNF860 ZSCAN12

Down-regulated or lower (250):
LILRB3, ADAP1, COL6A1, RP11-680G24.4, RINL, RRP12, PLA2G4C, TSPAN7, AQP10, RP5-859M6.1, TYW1B, SLC27A3, EMP3, MAGEB10, SIGLEC11, SLC25A48, FRRS1L, COL8A2, GALNT15, HBQ1, B3GALT4, EGR1, RP11-616K22.1, CA5A, RP11-56B16.2,
OGFR, NIBAN2, C1orf35, CDHR5, CCDC3, PHLDB3, CH507-396I9.3, NGFR, C1orf216, ACTA2, PF4V1, SULT1A4, PABPC1L2A, RAB11FIP4, CEBPB, IRF2BPL, LSP1, SLC22A16, ACP5, NAPRT, CCBE1, CFD, IGHVII-30-43, ADAMTS7P4, TRIML2,
ANKRD34B, SCGB1C1, AP000322.53, AC234582.1, OR52P2P, NHSL3, SLC12A7, RP13-93L13.2, C9orf152, GTF2IP12, HLA-C, CRTC2, TMEM38A, PAQR6, RP11-229P13.2, FLCN, DYSF, C4orf17, ABCD1, EXOC3L1, LOC102723475, CD276, TSEN34, PFKFB3, RP11-157K17.5,
ATP8B1, VASN, AC074019.2, TP53TG3D, NPIPB3, HHIP, C8orf82, SMG5, PPFIBP2, SMG1P1, CLECL1, AC124914.3, SRGAP2D, HK3, CEACAM22P, CARINH, GSTT1, FABP2, ZNF205, FAM86C1P, IGHE, ETV7, SORBS2, CSMD1, ATP5MC2P3,
STK11, FAM3B, KCNJ13, CHRNB2, COX8A, URAHP, METTL21A, AC002543.2, HSP90AB7P, FCRLB, SLC25A21, BBC3, ANKRD24, ZNF787, SPHK1, LSAMP, ETF1P2, LGI1, CEP295NL, SCGB1C2, GET3, RAB43, BOLA2B, FZD5, CORO1A,
RIMBP3C, PLA2G4F, RP11-231C14.5, MTCO1P11, ABHD17AP4, FP325331.1, IKBKG, GOLGA5P1, RILP, HERC2P4, MTND4P14, TRPV4, SLC29A4, TENM1, SEZ6, MTND6P5, CYB5R2, MYPOP, ZFP42, GADD45B, CREB3L1, PARP10, RNF31, RPS12P26, MTATP6P11,
RP5-1041C10.3, RP11-272L13.4, SIRPB1, CD5L, RP11-651P23.4, RP9P, ARHGAP23, TSKS, EDIL3, RXFP4, TCF7L1, ZBTB7B, UTS2, BMP8A, HLA-DRB3, RP11-115L11.1, MPV17L, TCF3P1, NPIPA8, APOF, NFKBIB, BCL2L14, PRPH2, DDX25, PAX8,
GNAI2, PIM1, AC109486.1, ANOS1, RP11-1275J23.3, INSYN2B, SLX1A, EFCAB3, LMAN2, TMEM115, PPP1R9B, SLX1B, RP4-559A3.7, MT1E, TRGV5, PLCXD3, LOC102724594, TUBBP10, MYO18B, NICOL1, NRBF2P5, TRGV5P, ACE, TMEM78, GLMP,
SHOC1, TAS2R30, PLLP, TUSC3, C3AR1, WASHC2FP, KCNA7, SMPD4P1, FRAT2, PDSS1, MTCO2P11, RP11-362F19.2, TMEM79, YES1P1, MUC6, CRIP3, NANOGP4, RPL23AP25, CENPUP2, STUM, NXPE3, RNF113A, ENPP6, ICOSLG, DCN,
UNC93B1, LGALS17A, LGALS9, RP1-228H13.2, MT1F, MFSD1P1, RP4-576H24.4, CERS4, RP11-820K3.3, REX1BD, RPS26, DRC8, FRAT1, MTND1P11, C15orf40, APOBEC3B, DNAJC5B, HLA-DQA2, AP000275.65, RPL7AP28, RP11-275F13.3, SHISA4, CSNK1G2P1, MRPL41, KLHL35

Gene set: Transcriptome Profiling Primary Monocytes GSE80095 1
Study: GSE80095
